Organism: Homo sapiens
Source: Enrichr library LINCS L1000 Chem Pert
Set type: genes differentially expressed after treatment with a drug or compound
Resource: https://clue.io/

Up-regulated or higher (20):
- ACOX1 (acyl-CoA oxidase 1)
- ADRB3 (adrenoceptor beta 3)
- AP1M2 (adaptor related protein complex 1 subunit mu 2)
- APOOL (apolipoprotein O like)
- ASAP2 (ArfGAP with SH3 domain, ankyrin repeat and PH domain 2)
- ATF1 (activating transcription factor 1)
- ATXN2L (ataxin 2 like)
- CEP72 (centrosomal protein 72)
- CNMD (chondromodulin)
- CNOT3 (CCR4-NOT transcription complex subunit 3)
- DYRK2 (dual specificity tyrosine phosphorylation regulated kinase 2)
- HNRNPH3 (heterogeneous nuclear ribonucleoprotein H3)
- IFT81 (intraflagellar transport 81)
- ITGA2B (integrin subunit alpha 2b)
- LDB3 (LIM domain binding 3)
- NALF2 (NALCN channel auxiliary factor 2)
- NEU2 (neuraminidase 2)
- OR2B2 (olfactory receptor family 2 subfamily B member 2)
- TALDO1 (transaldolase 1)
- TANC2 (tetratricopeptide repeat, ankyrin repeat and coiled-coil containing 2)

Down-regulated or lower (12):
- LOC100499177
- ATXN7L1 (ataxin 7 like 1)
- NUDT21 (nudix hydrolase 21)
- P2RY13 (purinergic receptor P2Y13)
- GNG5 (G protein subunit gamma 5)
- ARID4B (AT-rich interaction domain 4B)
- GABBR2 (gamma-aminobutyric acid type B receptor subunit 2)
- AGPAT1 (1-acylglycerol-3-phosphate O-acyltransferase 1)
- MOG (myelin oligodendrocyte glycoprotein)
- UTP25 (UTP25 small subunit processome component)
- ASPN (asporin)
- KNG1 (kininogen 1)

Gene list: CPC010 PC3 24H-BRD-A32449311-10.0
